Gene list: CPC017 ASC 24H-vorinostat-10.0
Species: Homo sapiens
Database: Enrichr library LINCS L1000 Chem Pert
Set type: genes differentially expressed after treatment with a drug or compound
Resource: https://clue.io/

Up-regulated or higher (195):
KDM6A, ARRB2, ITGB2, DNASE1L3, PSME2, CD164, HLA-DRA, PPIG, AGL, CEP164, CLOCK, CAPG, KIR3DL1, GALR2, HNRNPL, FGF12, ECPAS, ARG2, BAP1, FSHB, CCR9, PCM1, ARFIP2, PNP, MINDY1,
ECEL1, CEP104, APAF1, FBXO24, APBB2, ANKMY1, COPS8, C1QA, NUDT21, PROS1, ALDH1B1, DPY19L2P2, DMWD, IPO13, CARMIL1, PPP1R3D, AK2, APMAP, H2BC8, GTF2E2, ARHGAP6, CSF2RA, ENDOU, COPS7B, TCP10L3,
PTPRF, PLXND1, RETREG2, DDO, BABAM2, HADHA, GHR, PTK2B, AOX1, ZNF451, AQP1, CDC14B, NRXN1, ACSL1, CUL4A, ASMTL, CACNA1I, CSH1, CNNM3, CMPK1, BCL7B, ACOT9, DKK3, CYP1B1, NAXD,
DUSP1, AKT1, ELP3, ADCY9, HAVCR1, DHRS9, ARID1A, GRK6, C9ORF38, ATP5MJ, CYP51A1, PPP6R1, ARL4C, COL1A1, EI24, PSME3IP1, EPS8L1, ACAT2, CTAG2, ARHGAP33, FAM50B, RELB, DNPH1, CORO1A, UGGT1,
ENPP1, ATXN2L, PHKB, SLC35F6, BCL7C, C1QB, KNOP1, GOLGA1, DNAJC15, DAG1, ALDH3A1, MLLT11, C6orf62, PPP1R17, CDK10, CACNA1D, HMGXB4, GNAQ, MTF2, C2CD2L, TNFRSF4, TMEM230, MAPKBP1, ALDH7A1, CNOT4,
ATOSB, ITGA8, CRISP1, ALMS1, PIN1P1, CTAGE11P, CXXC1, ACVR1B, CDC25A, SHTN1, FLAD1, ANGPTL4, ARNT, CALM1, OGDH, ANXA9, ELK1, CCR1, DPT, HCN2, ATXN1, GCLC, GK, NFKB2, HDGFL3,
IL6ST, AKAP9, C11orf71, DHRS12, CDKN2D, CTNNA1, DUSP10, CAMK2B, APLNR, ABCD1, NUDCD3, KCNK10, ANGPTL2, ITCH, MELK, AAK1, NSUN6, CPNE3, CLN5, ANXA11, MAP3K4, IGHM, CDK16, C6orf120, MIF,
SLC14A2, KRIT1, GAR1, AP1M2, EN1, ARHGAP35, ALAS1, GNAS, CDO1, NFIB, MTERF3, TRIM2, HNRNPH2, TEDC2, GRIN1, CYP27A1, HSPH1, FMO2, RASA1, CCND2

Down-regulated or lower (230):
DUSP4, DNAH9, AASDHPPT, PPP1R14B, USP14, EP300, MEP1A, DLEC1, AMD1, ATP2A3, FKBP1A, IQGAP1, IER3IP1, HOXD12, STAT5B, TPI1, ADGRE3, DMAC2L, MNAT1, RPL18, IL6, POLD4, BPHL, RREB1, CXXC1,
H3C3, LPCAT4, ANP32A, ART3, CLN3, AUP1, BAZ2A, ATP5PO, JPT2, TBL1Y, BBS10, GFAP, APRT, CHRNG, NRF1, RNMT, TIMM17B, OXSM, PODXL, CAPZB, HAX1, IGFBP1, ELK4, IL22RA1, IGFBP2,
IL1A, GNAT1, LOC100287387, CD7, ZNF821, BRCA2, MMP1, CYP1A1, CDC14B, NAV2, ENOPH1, TAX1BP1, B4GALT1, GNAS, FZD1, CD247, CCDC81, MAPK13, SNHG20, RITA1, BAD, BTN3A1, EIF5B, CAMK2G, SPICE1,
EPRS1, CR2, BRD3OS, DGCR6L, NUP133, FAM131B, DYNC2LI1, REEP4, SIKE1, APOC4, COX7C, ITPR3, CCZ1, RFX5, CALML5, RBM15B, ABCC6, DDX49, PSTPIP1, ARL2BP, EPHB1, GOLGA8A, UTP25, SLF2, CROCC,
TUBB6, IFNA14, WSB1, DAXX, BLCAP, ADAMTS6, ALX3, HOXA6, CYTH1, DICER1, CHD7, VENTXP1, CDK6, RBMS1, ITCH, OR1A2, NPY4R, NPEPL1, COA1, GLRX5, GRB10, SPINK2, ALMS1, ASAP2, PRR5,
KNL1, AKT3, AURKA, CFLAR, CD24, ADAM5, CPA2, GM2A, DSP, ICAM3, HPCAL4, BOP1, C2CD2, REG1CP, PREPL, PRX, BTBD3, DNAJC12, PPP1CA, ADCY2, MMP2, RECK, ASGR1, ACTR5, FOXM1,
ATXN3, EIF4G1, ATF4, FN1, CD81, ANKRD2, ARB2A, AP2B1, NCKAP1, BABAM2, PPAN, JMJD6, ASMT, TCF12, NALF2, IFRD1, DRD2, IGLV6-57, TIMP3, CHD3, BMP3, HLA-DMA, PTMA, APOBEC3G, MYL9,
CIAPIN1, MVB12B, CCN1, PAK4, ITFG2, PMM2, ARL3, EIF3M, GIPC1, C5, ZC2HC1C, ELP1, PVT1, CTSE, AKR1A1, NTRK2, ALG12, PKLR, RPA1, CLINT1, ASGR2, GABRR2, CAV2, PRKAR1B, SIGLEC8,
EFCAB14, ATMIN, ANK2, GDI2, RBM6, FRMPD4, BHLHE40, IGFALS, FOXG1, GABPA, MFSD1, ZNF10, ACVR1, C6orf62, ERGIC3, BCR, GLOD4, PTGDR, SHB, SH3BP5, HBB, DTNB, TOP2A, OGT, OXCT1,
CD52, NRCAM, ZNF83, FGF18, EEF1D
